BRD-K55584718
Homo sapiens, Harmonizome dataset LINCS L1000 CMAP Chemical Perturbation Consensus Signatures

Set type: small molecule perturbation
Association: gene-small molecule associations by differential expression of gene following small molecule perturbation
Measurement: gene expression by L1000 assay

Increased expression (249):
SLC17A1, KCNJ14, ITGA4, NGFR, RAPGEF5, ACSS3, CDC14A, ST6GALNAC5, GP2, ATG4A, ATG10, SLC6A12, TEK, TEX15, CDH1, OTC, EXOSC1, TTC13, MYH8, MYH15, SPRY4, HLA-A, GYPE, RBM8A, JCHAIN,
SLC5A1, FGL2, DCHS1, LCK, GPR50, CD74, VAMP1, RIC3, GTF2F2, SMIM7, SYN3, BBOX1, PPP1R14D, OR2B2, NDRG4, SLC17A3, TXK, SCGB1D2, ADGRF5, MX1, FBXO28, KRT38, RUNDC3B, FYB1, CCNA1,
ADH6, RIC8B, TRIB2, NR1H2, PRUNE2, STAC, KLKB1, KCNJ12, AGO3, IL2RB, LY9, CELF2, OTOR, LCP2, IL2RG, IGF2BP1, TRPC6, ENOX1, SLC2A2, SCARF1, DIO1, MYBPH, SLC16A2, OLFML2A, FAM234B,
CHODL, ABCB9, ADAMTS1, RRN3, BHMT, AMACR, PANX1, MYCT1, HCRTR1, MAGEC3, ABHD6, PITPNC1, SERPINB9, CHRNA1, HSD17B6, LPAR3, TRPM3, PTPRG, HMBOX1, SCN7A, FLT1, SNTB1, GYPA, ATG2B, PLK2,
P2RX5, EDNRB, IFI6, CDADC1, MTRR, UBE2G1, ZFC3H1, SORL1, GSTA3, PPP2CA, MRAP, SLC34A1, ZNF473, ARPP21, RTN2, GVINP1, ZBED2, IKZF2, PCTP, CYP4A11, PCDH17, CYP2B6, KCNH2, PLAT, TAC1,
ANKRD11, KLF1, NEDD4L, ZNF345, UGT2A3, OGT, SPOCK2, NFASC, PPP2R5B, CD5L, SLC38A2, IRF9, NKG7, MARK4, TSPAN7, SAP18, CUTA, CHML, FSCN3, COL4A1, TXNL4B, FLCN, RYR3, MYBPC2, MPZ,
NMBR, YARS2, PPP2R5E, MYOG, IFI27, ACE2, SLC27A6, SAR1A, FEM1C, HLA-DQA1, MYL4, CERT1, ART4, DNASE1L3, KEL, IL1RAPL1, ARID4B, GOLGA1, CALCOCO1, UBE2J1, AZGP1P1, MZB1, GBA3, RNGTT, CORO1A,
RUNX2, RGN, USP32P2, NOL3, RAB5B, PLAAT4, MCAM, ITGA9, SH2D3C, SLCO1B1, PIPOX, CEP70, LARP4, GPR65, SAP30L, ACADSB, CDH4, CASQ2, SH3YL1, HOXA5, FMO5, SERPINB7, ECHDC2, AMMECR1, PLEKHO2,
NTRK1, CDC27, POLR3G, TNNT2, TEX11, SCN2B, ENTPD5, ERBB3, VLDLR, SLC22A11, BANK1, ACAP1, XYLT1, LOC730101, YPEL1, ABCB1, PIKFYVE, LIPC, ASCL3, BTG2-DT, SCGB2A2, HOXD1, SPTLC3, MYH3, HBS1L,
RSAD2, POLR1D, DPYS, DPP4, BPGM, ARHGEF28, PDLIM3, PSG9, CCL11, RCBTB2, CEP85, TMEM158, ACKR2, SPIB, ACHE, TES, SMPX, PPFIBP1, PDE1C, AUNIP, ISG15, PTPN4, ARMC8, KANK1

Decreased expression (289):
VAPB, PCDHGA9, ASCC1, GPR137, MKRN3, DLL3, PADI1, ACTR1B, MTCH2, KCNG2, PRSS22, TIMM17B, LIPE, HNRNPDL, ACP2, CHAF1B, PNLIPRP1, OR7A17, DUS2, LIG1, SLC9A8, LSM6, RAB5IF, PAK4, CLUL1,
ARF5, LRCH4, ANP32B, ZHX3, SDHC, GHSR, C1QL1, PANK2, CCR6, IHH, VAX2, CBFA2T2, TP53I3, DNAJB12, TMEM134, ELAC1, ACR, IRF5, PDCD1, CTDSP2, PPP1CA, BMP8A, ID1, PAQR4, TUT1,
RECQL5, COASY, PLCG1, FKBP10, RETSAT, WDR62, GFUS, PQBP1, MAD2L1BP, CCT6A, ENO1, WDR4, GPKOW, ZNF282, BATF, CCK, HSPB7, TRPC4AP, ADCY2, DYNLT1, BET1L, VIPR2, IKBKG, DGCR11, NADK,
GORASP1, JMJD7, EXOSC7, ARHGEF10L, FAAP24, FAM215A, PDXK, CIB2, RASL10A, RPL10L, NOS1AP, POLDIP2, GTF2H4, NINJ1, PLXNB1, BLTP2, MALL, NFU1, BAZ1A, PSMB5, ASPH, CARD14, UBE2I, CHMP6, HAUS4,
NUP160, ALDH3B1, PLIN1, PARP3, PEX2, AP1B1, IBSP, ZBTB14, INSL4, PCDHB13, PCDHB6, ATAT1, PSMC3, PRKD3, PLCB2, COMT, PRKAG1, IDH3G, PDAP1, MUC5AC, SKI, MAGEA10, GNG4, COG4, FURIN,
UBE2D4, EIF4A1, TUBA4B, EDN2, ARPC1B, TIMP2, CIRBP, FKBP6, PSMD8, PAX9, LARP7, SLC5A2, CBX6, C2orf72, RBM23, TCF25, PUS3, PRKDC, HNF1A, GPAA1, GUCA1B, CDC123, TINF2, EIF2B5, GNAI2,
MLH1, MYO19, DLX6, FAS, VPS54, NPM3, B9D2, ATP6V1F, AP4M1, TFF2, INPP1, LRP1, TACC3, PPIH, ADAMTSL4, TCIRG1, CDK5RAP2, KMT2D, MYO5C, SERPINB13, NPAT, CENPN, XPO6, YIPF2, PTGIR,
B4GALT2, CDK4, GAA, HGSNAT, TRIM25, S100A3, DLGAP1, GSTM1, CLK2, POLD2, DDX54, IFT52, CYRIB, CRIP2, SLC35C1, SGK2, ALOX15, CCL22, COQ3, CIDEC, CEP131, PRPF19, SLC35G2, STAMBP, R3HDM2,
EXOSC9, HDAC11, ASH2L, USP39, PTGES2, TMED1, S100A4, B4GALNT1, SEMA4F, RAB27B, ORC2, GPR132, KYAT3, HOXD11, TCF12, SAV1, ULBP1, MTG1, EFNA3, CFD, CHPF2, TAF15, CCNO, CDK16, ID2,
TEDC2, CCDC85B, PRMT5, FBXL8, PDCD6IP, SLC17A7, SLCO5A1, SLC37A1, CCT6B, LRFN3, TTLL3, DONSON, CSK, POLA2, EMC9, ZNF768, SLC25A24, NAXD, RRP7A, NCBP2, ELOVL1, TRMO, SPX, MRTFB, TMEM248,
UBE2Z, SLC29A1, RPL15, EXOSC4, BUD23, NCAPH, CLBA1, CLASRP, ARNT, SIDT2, RPS6KB2, ZIM2, NXPH4, CAMK1D, NF2, GPRIN2, GSTM2, NOTCH2, FGD1, G6PD, PCDHA3, PSMD13, MAVS, PLK1, ORMDL2,
SNX17, MAP3K10, CRYGB, CUTC, SCMH1, MCMBP, NKTR, THOC5, CA6, ZNF219, AQP7, AKT1, RNF138, ITPA
